Terfenadine_SW 900
Homo sapiens, Harmonizome dataset Tahoe Therapeutics Tahoe 100M Perturbation Atlas

Terfenadine perturbation in SW 900 cell line (Tahoe Therapeutics)

Set type: drug perturbation
Association: gene-drug perturbation associations by differential expression of gene following drug perturbation
Measurement: gene expression by RNA-seq

Increased expression (100):
- FTH1 (ferritin heavy chain 1)
- SCD (stearoyl-CoA desaturase)
- NDRG1 (N-myc downstream regulated 1)
- STC2 (stanniocalcin 2)
- GBE1 (1,4-alpha-glucan branching enzyme 1)
- LIMCH1 (LIM and calponin homology domains 1)
- MT2A (metallothionein 2A)
- TMEM156 (transmembrane protein 156)
- EFNA5 (ephrin A5)
- ERRFI1 (ERBB receptor feedback inhibitor 1)
- DUSP6 (dual specificity phosphatase 6)
- TMSB4X (thymosin beta 4 X-linked)
- DCBLD2 (discoidin, CUB and LCCL domain containing 2)
- CAMK1D (calcium/calmodulin dependent protein kinase ID)
- PLOD2 (procollagen-lysine,2-oxoglutarate 5-dioxygenase 2)
- LOC102724023 (glutamine amidotransferase class 1 domain containing 3B)
- HMGA2 (high mobility group AT-hook 2)
- P4HA1 (prolyl 4-hydroxylase subunit alpha 1)
- ITGA2 (integrin subunit alpha 2)
- MRPS6 (mitochondrial ribosomal protein S6)
- FTL (ferritin light chain)
- CD55 (CD55 molecule (Cromer blood group))
- RASAL2 (RAS protein activator like 2)
- HERC4 (HECT and RLD domain containing E3 ubiquitin protein ligase 4)
- FAM13A (family with sequence similarity 13 member A)
- SFTPA2 (surfactant protein A2)
- SYT1 (synaptotagmin 1)
- BNIP3 (BCL2 interacting protein 3)
- DDIT4 (DNA damage inducible transcript 4)
- EIF1 (eukaryotic translation initiation factor 1)
- TXNIP (thioredoxin interacting protein)
- NAMPT (nicotinamide phosphoribosyltransferase)
- SOX4 (SRY-box transcription factor 4)
- RAI14 (retinoic acid induced 14)
- OXR1 (oxidation resistance 1)
- RPL35A (ribosomal protein L35a)
- RPS27 (ribosomal protein S27)
- SLC2A3 (solute carrier family 2 member 3)
- RABGEF1 (RAB guanine nucleotide exchange factor 1)
- AKAP9 (A-kinase anchoring protein 9)
- APBB2 (amyloid beta precursor protein binding family B member 2)
- GPC6 (glypican 6)
- HSP90B1 (heat shock protein 90 beta family member 1)
- SFXN1 (sideroflexin 1)
- RPS8 (ribosomal protein S8)
- HIPK2 (homeodomain interacting protein kinase 2)
- MUSK (muscle associated receptor tyrosine kinase)
- STC1 (stanniocalcin 1)
- NFE2L1 (NFE2 like bZIP transcription factor 1)
- HLA-B (major histocompatibility complex, class I, B)
- JMJD1C (jumonji domain containing 1C)
- VEGFA (vascular endothelial growth factor A)
- RPL37A (ribosomal protein L37a)
- ESYT2 (extended synaptotagmin 2)
- RPS19 (ribosomal protein S19)
- PITPNC1 (phosphatidylinositol transfer protein cytoplasmic 1)
- MBNL1 (muscleblind like splicing regulator 1)
- ITGA1 (integrin subunit alpha 1)
- KCNMA1 (potassium calcium-activated channel subfamily M alpha 1)
- SLC25A37 (solute carrier family 25 member 37)
- LMNA (lamin A/C)
- RFX2 (regulatory factor X2)
- PHLDA1 (pleckstrin homology like domain family A member 1)
- IGFBP3 (insulin like growth factor binding protein 3)
- ARID4B (AT-rich interaction domain 4B)
- TANC2 (tetratricopeptide repeat, ankyrin repeat and coiled-coil containing 2)
- INSIG1 (insulin induced gene 1)
- RTN4 (reticulon 4)
- GARS1 (glycyl-tRNA synthetase 1)
- RPL26 (ribosomal protein L26)
- CDH11 (cadherin 11)
- RPL36 (ribosomal protein L36)
- LTBP1 (latent transforming growth factor beta binding protein 1)
- RPL37 (ribosomal protein L37)
- GOLGA4 (golgin A4)
- CCDC88A (coiled-coil and HOOK domain protein 88A)
- SLC35F3 (solute carrier family 35 member F3)
- KDM4C (lysine demethylase 4C)
- IGF2BP2 (insulin like growth factor 2 mRNA binding protein 2)
- CITED2 (Cbp/p300 interacting transactivator with ED-rich tail 2)
- TPR (translocated promoter region, nuclear basket protein)
- GRB10 (growth factor receptor bound protein 10)
- SLC38A1 (solute carrier family 38 member 1)
- EMP1 (epithelial membrane protein 1)
- SIRT1 (sirtuin 1)
- SLC38A2 (solute carrier family 38 member 2)
- KLF6 (KLF transcription factor 6)
- ELL2 (elongation factor for RNA polymerase II 2)
- NRG1 (neuregulin 1)
- SREBF2 (sterol regulatory element binding transcription factor 2)
- BDP1 (BDP1 general transcription factor IIIB subunit)
- KTN1 (kinectin 1)
- FAT1 (FAT atypical cadherin 1)
- RAB6A (RAB6A, member RAS oncogene family)
- HDAC9 (histone deacetylase 9)
- AKAP12 (A-kinase anchoring protein 12)
- ARHGAP35 (Rho GTPase activating protein 35)
- RPL11 (ribosomal protein L11)
- CD109 (CD109 molecule)
- BPTF (bromodomain PHD finger transcription factor)

Decreased expression (100):
PTGS2, HSPA5, GAPDH, UBC, CANX, PTMA, NPM1, RPS27A, HSP90AB1, MYH9, CYP1B1, CENPF, P4HB, UBR5, HNRNPA2B1, TMSB10, VCL, FNDC3B, RHEB, APLP2, AHNAK, SOD2, SMAD3, ACTN4, SPDYA,
COPA, OGA, MAP4K4, ZC3H11A, HNRNPH1, VMP1, GALNT2, RBM39, PKM, RAB1A, HIF1A, RNF145, ASPM, SUCO, POTEF, EIF4A1, ABCA1, WAC, ADD3, ARL6IP1, GLIS3, AEBP2, APP, ETNK1, ADAM9,
ZFAND3, NRIP1, TFG, TOP2A, CDC50A, SDC4, PCBP2, INTS6, FXR1, GNB1, HUWE1, RANBP2, PSMD14, NEK7, NUCKS1, CCDC138, PTK2, CPEB4, SPTBN1, HDLBP, HNRNPU, RPS5, TBL1XR1, CTNND1, TRA2A,
ZNF207, LUC7L3, RAD21, DNAJC5, FAM20C, PDIA4, XPO1, HNRNPM, DHX9, THBS1, SMG7, RPS24, PLEKHB2, HNRNPA1, DDX5, TM9SF3, CUL3, ATP2A2, AHR, UGGT1, YAP1, SERINC3, AP2B1, NAP1L1, NCAPG2
